Cell-essential genes in ROS-50
Homo sapiens, BioGRID ORCS

Genes with a Scaled Bayesian Factor (BF) greater than 0 were identified as fitness genes (hits) for this cell line in this CRISPR screen. The modified BAGEL analysis computed gene-level BFs by the sgRNAs by averaging them instead of summing them. A 5% FDR threshold was used.

Cells: ROS-50 (Diffuse Large B-cell Lymphoma Cell)
Setup: Timecourse, 14 Days
Phenotype: cell proliferation
Library: Human CRISPR Library v.1.1 (CRISPRn, knockout, Cas9)
Format: Pool, negative selection
Genes scored: 17995
Analysis: BAGEL
Hit criterion: Score.1 (Bayes Factor) > 0.0
Study: Behan FM (2019), PMID 30971826

Hits (892):
LCE1E USP17L5 RPL31 RPS15 PRELID1 RPS29 EEF1A1 RPS12 RPS19 POLR2C RPL13 SF3B3 COPB2 PLK1 ELOC SNRPD3 SNRPF SF3B5 RRM1 UBL5 SRSF3 RPS28 RPS14 RPL34 RPL18A
RPL15 RGPD6 RAN PSMA6 PRAMEF6 PLGLB2 PHF5A PHB2 ORC6 NPIPA5 SNU13 MYC H2BC7 FAM86B1 EIF4A3 CDK6 CDC27 POLR2A PCNA PRPF19 XAB2 RPL37A PRPF38A SNRPE MFAP1
PSMB3 DNM2 CDT1 RPL23 RPS15A XRCC6 SNRPA1 RPS3 PSMC4 RPL3 TUBB ECD RHEB ALYREF POLD1 LRR1 LSM2 CCND2 PUF60 RBMX RPL32 WDR33 CHAF1A HSPA8 EIF3F
RPS20 POU2AF1 GPX4 RPS5 PPP1R10 EIF4A1 CDC7 RPS11 XIAP RPS7 RPL27A NUDT21 ACTL6A RACK1 DTL RPS23 PSMA3 YBX1 RPLP1 SF3B6 PTPN23 PGAM4 BID CKAP5 THOC2
CFL1 TONSL NCBP2 RPA1 SRSF2 SRSF1 VCY EIF2B2 PSMD2 RPL8 RPS18 AP2M1 ERCC3 GINS2 CPSF3 PMF1-BGLAP POLR2F ABCE1 SMU1 RPS21 POLR2B CDK1 TADA2B CSE1L HSPA9
SF1 CASP8 UFD1 PSMB6 KIF11 PSMD6 ANKLE2 EEF2 RBX1 MED28 PSMB4 RPL30 EIF1 SNRPG POLR2K PSMC3 UBA52 AURKB SUPT5H MRPL34 ATP6V0C FBXW11 ZMYND8 SPC24 PRPF31
EIF5A RPL36A TMA7 CCNK PSMD12 TICRR PSMA7 EFTUD2 LSM4 ATP6V0D1 DARS1 RPS6 RPS27A ELL LGALS9C DTYMK RPL22 MED14 RPS8 FAU DYNC1I2 CLP1 THOC5 VPS28 RPL6
EBF1 ERH TUT1 RHOQ CNOT3 FECH MAD2L1 PSMA1 U2SURP CCNB1 RPLP2 BANF1 RAD51C MTBP RPL17 KIF23 QARS1 LUC7L3 RPL5 CDC5L SART3 GRPEL1 SF3B2 VCX EXOSC3
PSMC6 WDR82 TAF10 RPL11 POLR2L GABPA NCBP1 PSMB1 EIF3G RFC4 RRM2 NRBP1 VCP H2BC4 SNRPD1 RPSA H2BC3 EIF4E DHX9 PHB1 RPL36 GTF2B ACO2 H3C13 COPA
EIF3D H2BC15 RPL23A 729574 GMPS CTDP1 GTF2A2 COPB1 EIF2B4 DMAP1 KRTAP5-10 ACIN1 POLR2E ADAR NUS1 EIF3B RPL26 DUT GINS1 RPL14 ATP6AP1 MCM2 SNRPD2 IARS1 TAFAZZIN
SH3GL1 POLR2H TXNL4A HMGCS1 MCM3AP RANGAP1 BRF2 RRN3 MAT2A BRD4 DDX56 USP39 RPLP0 PRPF3 PRPF8 H2AC17 CDC123 EIF4G1 RPS16 TINF2 SF3A3 MED6 CRNKL1 RPS9 PPP1R15B
EIF2S2 ELOB SIN3A POLR1F CWC22 RPL10A HNRNPL PPP1R12A GMPPB RBM25 H2BC9 RPL4 MED11 ISCU HNRNPH1 GTF2E2 SRSF11 SUPT6H UROD CDC45 PSMD11 NEDD8 ATP1B3 SF3A2 POLR2G
HCFC1 KIN RPL18 RPL7A BUB3 RPL21 SS18L2 CDC6 H2BC13 MAX MED23 USP10 ATP6AP2 DHX37 FANCI NAA50 MCM6 SNRPB SSRP1 SPC25 ARFRP1 SLU7 LSM3 NUP85 ATP6V1A
RASA4 RBBP5 SRP19 CDK9 DHX15 LCE1F NSL1 UBE2I POLR2D MAK16 DNMT1 ALG2 NUP88 CDC16 SEC13 RPL12 NBPF4 CPOX LIMS4 AMY1B RUVBL2 GUK1 KPNB1 SF3A1 NUDT4
PAFAH1B1 PSMB2 SYS1 GTPBP4 NMT1 CHMP2A PLRG1 TUBA1B PRC1 HNRNPK CARS1 YJU2 SNRNP200 CHMP3 EIF1AX RPS2 NPLOC4 PPWD1 RFC5 NAPA PCBP1 SON LDHA SLC4A7 ATP2A2
AHCTF1 SF3B4 EIF2B5 DNM1L TOPBP1 TPX2 DHFR IK PSMD4 MIOS MCM5 ITSN2 RACGAP1 RPL27 PLK4 ZNHIT2 RRAGA DDX47 MYB COPS5 CHMP4B PABPN1 UQCRH VPS18 PSMD1
WDR43 EIF4G2 U2AF1 SUPT16H COX17 TAF6L CCT7 PSMA2 SRSF7 TMEM183A LSM5 WDR24 POLA2 KRTAP5-6 IGBP1 C12orf75 TTC27 RBM22 NUP98 DONSON FBXO11 PRAMEF5 SDHC CDC23 RPL7
RPL19 WNK1 TERF1 NUP214 GPKOW KRTAP9-4 PTMA TFRC SYMPK UBE2N KAT8 CIAO3 ETF1 DPY30 MED31 NUP160 SLC35B1 NARS1 PSMA4 UBAP1 PRPF40A CDK11A MED16 SRP54 KCMF1
RBM17 SMC4 EXOSC2 TUBA1C EMC3 PSMC2 AAMP ABCB7 CDC20 NOP58 RNMT SAP30BP DBR1 UBB LARS1 RBBP6 SART1 INTS9 POTEJ CCT8 PSMD14 MCM7 RABL2A ATP6V1B2 CENPE
PHAX DHDDS SETD1A ADSS2 KAT2A ABCF1 LCE1A SNRNP70 MED27 HAUS1 EP400 DYNLRB1 RPS13 MED22 RTF2 ESPL1 PIM2 ALG1L1P DHX8 PAM16 NUP155 HINFP RPF2 VCF2 BCAS2
RNGTT DDX18 OGT PPP4C ACTR8 PSMA5 TOP2A HNRNPC ALDOA CHKA CENPW POLR3A EXOSC7 RAMAC KARS1 EIF3I EWSR1 TRNT1 NUTF2 DDX39B DDX10 LAS1L ENY2 PRIM1 RPL13A
AK6 CUL3 AKIRIN2 HGS NELFCD KRTAP4-11 CCT5 SDHD AP1S2 WDR70 IMP3 PDCD7 AQR CCT3 PCID2 BCL2L2-PABPN1 SSU72 ANAPC1 PPP1CB ZNF492 GPN1 GNL3 TAF13 THRAP3 COPZ1
USP8 UBTF SDE2 MED4 LIMS3 NDUFB3 RFC3 POLR3B UBE2D3 MED30 GGTLC2 LSG1 THOC7 CENPM RRAGC MARCHF5 CDC26 SARS1 ZBTB35 NSF PWP2 ISY1-RAB43 H2AZ1 TRAPPC2 CDC42
ERCC2 EIF5 IFITM3 SMNDC1 ATP6V1G1 ATP6V1C1 BIRC5 SRCAP PRPF4 DEXI H2BC6 TTI2 EXOSC4 RBM8A TOMM22 PSMC1 GABPB1 ATP6V0B KRT86 RNF113A SNRNP25 CHEK1 DEFB125 TADA3 TAF12
HARS1 ACTR2 TRRAP CPSF6 DHFR2 PELO PMF1 RAD51 TPR RPA2 FDX2 PRELID3B NIFK FLCN YWHAE DDX3Y TAF6 DGCR8 MRPS21 CCNH HUWE1 INCENP ANAPC4 CDK2 YARS1
INTS8 INTS4 LYRM4 ISY1 GADD45A H3-4 FOXK1 LAMTOR2 RAE1 CMPK1 DAD1 LONP1 H2BC11 RBM14 POLR2I NCAPG TSR2 SMARCE1 PISD TRIM49D1 ARCN1 DPH3 PRPF6 BCLAF1 MAPK14
GFER NRDE2 MCL1 KRTAP5-1 EIF2B3 H3C14 TMEM167A NAMPT EP300 VCX2 U2AF2 RPS24 RPA3 PMPCA IREB2 POLR3K MYH9 NAA38 WBP11 TRAPPC8 MMGT1 NELFB POLD2 TRAPPC5 SNRNP35
CHMP6 NAA15 EIF5AL1 IPO11 RPAP1 MARS1 KNL1 EIF2S1 AZIN1 DENR ZC3H4 MT1E TOP1 NMD3 CHAF1B EIF3CL VHL PPP4R2 GTF2E1 DHX16 KANSL2 TOMM40 MRGBP CELSR2 WDR5
POP5 RNF8 CMTR1 SNW1 GARS1 ZNG1A DNAJC9 WDR18 NFE2L3 CCNA2 GSPT1 CSTF3 BTRC GOLGA8M RTEL1 PDPK1 ACTR10 NUP133 MED12 NHP2 RPL7L1 ZNF830 UBR4 OCM TRMT112
DNAJC8 GTF2IRD2B CCT6A SACM1L DDX54 SMC1A BUD13 MLST8 EXOSC9 SRSF10 COXFA4 SMG7 EPRS1 SPDL1 PCP4L1 COX19 RPL24 SUPV3L1 NKAP NUF2 GPN2 ZNF141 CCDC144NL H2BC8 PPP1R14B
FARSA PPIL2 GTF2H3 XRCC5 HNRNPM ZNF335 POLR1C ACSS2 CENPN H2BC17 SSX3 MED9 PRP4K DYNC1H1 ZNG1C TRIM28 RPL35A HAUS6 BAK1 GTF2A1 HMGA1 SNAPC4 GOLGA6A PRAMEF1 LSM11
MRPL43 VARS1 ACTR3C AGPAT1 RPL38 LRRC37A3 MTREX SLC25A38 COX7B TOX4 EIF3M CPSF2 VPS72 RBBP4 SAE1 MED19 SNAPC3 TOMM20 HAPLN2 ACR GTF2H2C FBXO7 MPHOSPH10 NXT1 DEFB103B
MRPL28 TRAPPC13 MAD2L2 RAD21 PCYT1A DDX42 GART AKTIP POLD3 NRF1 RNF20 COX6A1 NDC80 MAGOH CTR9 CDRT15 MED21 FTH1 SMG6 IPPK TCP11X2 EMC7 AP2S1 SINHCAF APH1B
FAR2 RCL1 ATP6V1F BRWD1 IFNA4 SSX2 ETNK1 ATP6V1E1 CEND1 RPL26L1 FRG2B METTL14 KRTAP5-8 LGALS9 WDR7 KRTAP4-7 CSTA UGT2A3 FCF1 EPC1 BAP1 NUP153 BRF1 PGAM1 OPA1
TOP3A AGAP3 GNL3L NDE1 WDHD1 RPS10 TSR1 PRAC1 SLC26A3 FOXO1 EEF1B2 CMC1 DDB1 POLR3E MYBL2 YRDC NSA2 CPSF1 NCAPH DYDC1 NAPG UPF2 FNIP1 HTATSF1 SMARCB1
PSMC5 DVL1 NELFE AKR1B15 NAIP ANAPC2 ATP6V1D ATP5PB MRPL38 SNRNP27 UMPS PRR13 MRPL35 ASH2L KCNJ9 ORC1 CXXC1
